GPR55 knockdown 96h A549
Homo sapiens, Enrichr library L1000 Kinase and GPCR Perturbations

Set type: genes differentially expressed after knockdown, knockout, mutation or overexpression of the named gene
Resource: https://clue.io/

Up-regulated or higher (300):
KCNQ4, RNF19B, GPR32, LRIT1, ABL2, GAS8-AS1, BRSK2, MAU2, SLC4A3, KIF26B, EFHC2, KPLCE, NDUFB8, RASSF2, COX7C, GH2, PLXNB2, WARS1, RAP1A, C19orf73, SLC2A4, OR2F1, KLHL1, TAF1B, MIER2,
TLE2, CCR3, TGFB2, AVPR2, CSRNP2, CD300A, PAX4, SPATA6L, RPL10, IFNB1, S1PR5, MKRN7P, TAS2R1, PNRC1, H4C13, LGALS13, NOVA2, CEBPE, KIR2DS2, DIAPH2-AS1, APEX2, NTN3, IVD, CLDN17, RUNX1T1,
GABRB2, UBTD1, TRAPPC6A, PRDM11, MLN, GCK, DGCR6L, HIGD1B, OXSR1, PROP1, GHRHR, CEP97, SIRPA, PNMT, KIR2DL4, CHRNA4, GRIA4, HTN1, IL25, TCF20, FBXW4, SLC6A9, OR10H2, LCOR, DUX4L8,
CADM3, TBC1D2B, CABP2, CRACDL, FAM182A, LINC01558, PAX3, WRNIP1, KRT37, SOX14, GRIK2, GJA5, ADCY2, CTAGE11P, TTLL5, ST7L, RIOK2, MAPK8IP3, KRT31, OFD1, ZFHX2, TCEA2, ADCYAP1, SSTR5, TAS2R8,
BPY2, ALX3, CHAT, NOS1, CBX2, EVI5, TBR1, MYL4, ZBTB16, ADAM3A, GOLGB1, CBFA2T3, FOXE3, HCN4, PSG2, FRMPD4, HS6ST1, DYRK2, CDHR1, CD2BP2, EPO, GTPBP1, PSMB2, P2RX6, ARAP3,
H1-1, DNAH9, ADAMTS6, WDR41, TNRC6B, PDE11A, TRIM14, TNNI3K, EWSR1, VPS50, GEMIN8, CLOCK, LOXL3, ADM2, HNF4A, TUT7, MPO, FRYL, MYO15A, HBP1, NDOR1, RS1, MC3R, CYP2C19, PTPRB,
GSTT4, CDHR5, DIXDC1, FMR1, MYO3A, PIM1, KHDC4, MTRF1L, IL1A, WFS1, RAB40A, KLHL12, RO60, DCAF6, GRIP1, GK2, RSPH6A, MAGEL2, DRD3, SHANK1, KISS1, MAPK4, PPP1R37, REV1, TRBV10-2,
FLJ21369, MSI1, MLLT1, BAIAP3, SPAM1, MYH13, MAP2K7, ACADL, FCN3, CNOT2, MAMLD1, CDADC1, AR, HCG9, SPSB3, SLC8A2, TRIM31, CRYBB2, RBMXL2, CNGB1, IFT27, DDO, LUZP4, KIF3B, CCZ1,
THPO, EPCIP, RAB36, TAX1BP1, MYO1C, P2RX3, DNAJC17, FAM215A, NABP1, AKAP13, PDX1, USP53, ANGPTL4, OSBPL7, GJB5, NGB, ABCA1, SNCB, CCDC57, KANK1, LLPH, ATPAF2, PPBPP2, ITSN1, TMEM143,
CACNB4, CPT2, PMCHL1, ADAMTS7, TULP2, SIGLEC8, KCNB2, RPGRIP1, SLC7A10, EMSY, SSH3, JMJD4, RFX1, CEP295, ZC3H7B, PPIEL, MGC12488, ZNF345, HHLA1, NCR2, HCAR3, ATP1B2, IRF5, TTC22, OR7C1,
TEP1, KCNJ16, ALX4, HRH4, DBP, COQ8B, HLX, ZIC3, SCN5A, CDX1, ZNF221, SMCP, GRID2, B3GALT1, SLITRK2, CHRNG, RBM12B-AS1, FRMD1, CROCCP3, MYCT1, ESRRB, ZNF132, SLC66A3, JAK3, ACTMAP,
OR1D2, SERPINA7, MIR622, FRMPD1, THAP3, IL9R, CCL27, PRR5L, LOC220077, DNAJB5, EVPL, NPAP1, TREM1, BBOX1, OR10J1, EFNB1, NEB, ADAM11, KIR2DS3, EDA, GNB1L, PDE6B, MINDY2, KIR3DL1, PFKFB1

Down-regulated or lower (300):
AAGAB, AAR2, ABCG4, ABHD10, ACTR1A, ACVR2A, ADCY3, AGMAT, ANAPC1, APBA1, ARGLU1, ARL3, ARL8B, ASCC1, ASF1B, ASXL1, ATP1A3, ATP5MC1, ATP6V0B, BBLN, BIRC5, BMP1, BORA, BORCS6, BTD,
C11orf58, C16orf95, C1orf216, C2orf42, C5orf22, CARS1, CBLL1, CCDC22, CCDC85C, CCT4, CD5L, CDC6, CDK5RAP2, CELSR3, CFL1, CHST3, CIB2, CLCNKB, CLINT1, CLPX, CMPK1, CNTNAP2, COL7A1, COPZ1, CORO1C,
COX6B1, CPSF6, CRY2, CRYGD, CSF1R, CTCF, CYREN, DDX46, DDX54, DGKZ, DHRS11, DNAJB12, DNAJC16, DNAJC9, DOCK10, DPH2, DPM2, DPY19L1, DPY19L4, DTYMK, DYNC1LI1, E2F6, EBAG9, EDC4, EDEM1,
EEF1G, EIF3I, ELAVL2, ELK1, EMC8, EXOSC2, FAM120A, FAM186A, FAM76A, FLNB, FSTL4, FUZ, FZD8, G6PD, GABARAPL3, GCFC2, GDE1, GEMIN2, GMEB1, GMFB, GNB1, GOSR2, GPATCH3, GPR107, GTF3C2,
HAAO, HAND1, HAUS3, HDAC4, HJURP, HMGB1, HNRNPK, HNRNPM, HOXC13, HOXC5, HR, HSD17B10, IARS2, INPP5J, INPPL1, IQCC, ITGA10, ITGA9, ITGAE, ITGB5, ITPA, KAT5, KATNB1, KIAA0586, KIF14,
KIF15, KIF18B, KLHL36, KPNA3, KSR1, KYNU, LARS2, LIMK1, LINC02249, LOC100129250, LOC441601, LRAT, LRCH4, LSM3, LSM4, LUC7L, M6PR, MAB21L1, MAP3K9, MAP4K1, MAPRE3, MCM10, ME3, MED27, MED8,
MFAP3, MINAR1, MIOS, MIPEP, MKI67, MRPL20, MSH6, MTMR14, NAA80, NAPG, NCAPG2, NCAPH, NDUFS7, NIF3L1, NIPSNAP1, NONO, NPTX2, NR1H3, NRBF2, NUBP2, NUP188, NXT1, P4HA2, PAFAH1B3, PBK,
PCGF2, PDE3A, PDE8A, PIGK, PIN4, PLSCR1, PLXDC1, PNMA2, POFUT1, POLR3F, PPIA, PPIH, PPP3CB, PRDM16, PRKAA2, PRKDC, PROSER1, PRPS1, PSMB6, PSMC1, PSMG2, PSPN, PTBP1, PTGES3, PTMA,
PTPRN, PUF60, PYCR1, QPCTL, RAB14, RAC3, RALGAPB, RANBP6, RANBP9, RBM12, RET, RFK, RNF126P1, RNF8, RNGTT, RPL13A, RPL30, RPL35, RPL39, RPLP0, RPLP1, RPN1, RPN2, RPS2, RPS23,
RPS29, RPS3, RPS4X, RPS8, RPSA, RRP7A, S100A3, SEC13, SEC61B, SENP2, SEPTIN6, SERPINB7, SFMBT1, SH2B1, SH3GL1, SIPA1L3, SLC19A1, SLC25A40, SLC48A1, SLC49A3, SLC6A15, SLC9A5, SLCO2B1, SMARCD1, SMO,
SMYD5, SNRPC, SOX15, SOX4, SPART, SPDL1, SRM, SRRT, SRSF10, SRSF3, STAT2, STOML2, SYNCRIP, TADA3, TEDAR, THADA, TIA1, TIMELESS, TM9SF4, TMEM109, TOM1, TOP3A, TPX2, TRAV8-3, TROAP,
TRPC1, TTC1, TTC12, U2SURP, UBE2NL, UBR7, UPF3A, UQCRC1, URI1, USP32, UXT, VASH2, VLDLR, VPS37B, VSIG10, WDR3, WDR76, WRAP53, XPO4, ZC4H2, ZDHHC6, ZMAT4, ZNF32, ZNF484, ZNHIT3
